Gene set: schizophrenia DOID-5419 human GSE62191 sample 545
Species: Homo sapiens
Database: Enrichr library Disease Perturbations from GEO
Study: GSE62191
Set type: genes differentially expressed in disease samples or models against controls
Resource: http://www.ncbi.nlm.nih.gov/geo/

Up-regulated or higher (263):
ALDH1L1 DNAI7 KNSTRN ZNF254 SMOC1 PLD6 LOC100134091 PDZD2 NRG1 H1-4 CLCN1 CBR3-AS1 MEGF11 ZNF799 FAHD2CP EFHD1 GLIS3 SLA ZNF831 MT1G UBXN10 C4B DNAJC25 ARMC12 LOC100505887
MAGEE2 FCN3 HIPK1-AS1 ZNF578 HEPACAM FAM167A-AS1 PLEKHA2 ZNF382 TBX18 BANK1 ODAD4 FCGR1BP SPON1 CITED4 IGFBP3 ABRAXAS2 USP45 RNASEH1 ADPRHL1 AZGP1 BTBD16 CRCT1 GDF10 MYL3 IL4R
WDR47 EIF5A2 ZNF433 KRT19 POU2AF3 CBX3P2 LMO1 GUCA1B GPR6 ZBTB49 MGST1 PAX8 NPFFR2 INSM2 ACTR5 LOC100129397 LRRC2 CAPN9 ZEB1 PDK4 NOTCH2 MRPL30 HVCN1 HAMP LY6H
SEC14L1 KIF11 PAPLN CALML4 TMEM147-AS1 RFX4 LOC202181 PLK4 IRAG1 DIO3OS NTM-AS1 DCLK1 DSCC1 LOC100507487 ARHGEF28 RASL11B TUBA3D RBM26-AS1 MMP9 MRPS5 NSUN2 RASGEF1B SCGN RTP5 IL18R1
ZBTB39 CD300A DYNC1I1 SDC4 RAD51 CR2 RTKN SCGB1D2 CLMN TMEM40 ATP8B4 PVR SLC10A7 SLC35F2 CCNB3 CARTPT TTC21A PNPLA3 ALOX15B BDKRB2 OTOS BBOX1 F3 ADORA3 SLC14A1
MYBPC1 ZNF616 EMX2 GPR4 SOD3 HSD17B6 TPRXL LPAR3 ROR2 PBX4 SLC25A21-AS1 FXYD3 RHCE LOC283788 SIM1 LOC375196 GLI2 ZNF23 ZIC5 TAL2 MCM6 PON3 BMP2 ARMC3 HP
LOC100506544 VSIG4 TTC12 DUS4L CCDC110 HPR ZDHHC22 GGACT CSPG4 CAMK1G FKTN NUAK2 PI16 NUP205 EGFR TGFA LILRB3 PTH2R MTM1 CX3CR1 EDN1 NPHP1 KCNK5 SLC16A9 TLR5
FKBP5 SH3TC2 GABPA USF1 ENDOU CACNG6 POLR1E FIGN MMP25 GNG8 TEKT3 PDGFRA PIGA GASK1A PDHX VWF AQP4 RAB34 PRECSIT PLIN3 TUBA8 C1R ANKRD2 PRORSD1P LINC01554
C1QB TBR1 MT1JP TAGLN GRAMD1C TLCD1 PHLDB1 BCO1 DNAH5 COL21A1 SLC26A9 TMEM256 CCN5 LILRB2 MRPL42P5 PWAR6 ATP13A4 NOTCH2NLA NEMF ASB4 RIBC2 CARF RPL9 CD44 HTR5A
DACT2 BAG3 NAAA ZNF84 THNSL2 CFAP298 PEX11G ENTREP1 ZBTB6 TDRD9 CABYR LINC01116 CCDC138 PSMC2 DUSP5P1 ZFP1 KDM1B WHRN ZNF516 TTC32 PAX8-AS1 PRSS35 PRSS30P SLC45A3 TPPP2
MYCBPAP SDC1 MADCAM1 C1QL3 TGFBR3 GSTM5 SLC39A12 A1CF KIAA1958 ZCCHC18 FABP1 HBD EGFLAM

Down-regulated or lower (337):
B2M, PGAM1, PTPN20, LYPD6B, ARX, GZMA, CCND2, HLA-H, ETV4, CCNB2, HPGDS, TRPC3, SNORA62, CACNA1H, GZMH, EMCN, ST8SIA2, ETS1, LRRC75B, ALAS2, PEG3, SPRY4, CTSS, CCL3L3, DUSP1,
SBK1, CAPN12, CCRL2, CRIPAK, SCAMP4, TAL1, PLAAT5, SRSF6, ANKRD18DP, NDC80, CSDC2, OAS1, NR4A2, SRGN, AARD, ENPP1, ADAMTSL5, LILRA5, PROP1, LYAR, AOC2, HBB, DUSP2, MMP23B, MECOM,
CD69, KRT33A, CASP5, AVP, PP14571, SCD, OLR1, LOC100286906, TCIM, ETV5, CEBPB, KLF4, SFRP4, SOCS1, FMO1, HSD11B1, BPIFB2, NGF, GSG1, ANGPT2, USP22, HBA2, C2CD4B, FLACC1, BDNF,
ARHGAP27, CNTN6, BORCS8-MEF2B, TGFBI, HSPA12B, ATAD3B, COL24A1, KLHL18, POU5F1P4, RUMY4, NEDD9, TOMM20L, SMOC2, PLVAP, DLGAP5, APC2, CABP4, LOC650293, NLRC3, CRYBB2, FOXA3, PROCR, TRIML2, CEACAM1, PGLYRP2,
HCAR1, HES1, TSACC, GNG13, BMP8B, TACR2, ANP32A, FREM3, GLIS3-AS1, MUC8, SLC12A7, ANKRD53, PHLDA2, PRAP1, SERPIND1, PMAIP1, SFRP2, CCND1, NDUFA5, TMEFF2, HLX, SPATA24, CH25H, FKBP4, HLA-DRB5,
TBC1D10C, PLA2G5, VIP, SHCBP1, ZNF713, CNGB1, HELB, IER3, PRM3, COL4A4, APOBR, BTNL2, BTNL9, ADM, VRTN, MAF, TBXA2R, GRIP2, RHOH, WNT6, FAM20A, SH2D3C, AKAP5, ERFE, CD74,
TIRAP, HES5, HGFAC, LOC100130456, ZNF2, EGR4, CPZ, SIGLEC7, MAP3K7CL, FZD10, RASSF2, TRIOBP, CD48, LINC00671, CD52, MYB, NF2, SMIM24, DUSP6, NOP14-AS1, PPP1R1C, LINC02870, IFI44L, GUF1, ARPP19,
GNAZ, CD79A, COL1A1, MUC5AC, WASIR2, SERTAD4-AS1, MYCT1, DNASE1L3, DLEU1, GBP5, GPC3, KLF1, MAPK9, DYNLT2, CES3, LYPD6, EPPK1, HTR1F, RAP1GAP2, FN1, CCDC196, MMD2, ADAM12, IL10, MTHFSD,
NR4A1, PATL1, DESI1, SCAPER, SLC2A3, CCL19, MUC4, CASP10, OSBPL3, MX2, CASP8, APOL3, CCR5, SIAE, LOC100506388, PSPH, DAB1, HLA-DMB, CASC2, BHLHE40, SMG1P2, PLAC4, NPAP1, NPC1L1, GPAT3,
SOHLH1, LILRB5, H2BC14, NCF1, SLC12A3, SMCR5, SPTSSA, SCRT1, HLA-DRB3, ADAMTS5, MCL1, ODAPH, DSP, APCS, PLAU, SERTAD4, TRPV2, SLC43A3, NOS1, NETO2, NLRP1, CCDC80, LORICRIN, ANKRD37, TRIB2,
GPR20, VILL, GBP4, MASP2, S100A4, SFTPB, PIGW, PTCH1, CATSPERZ, PYY2, HLA-DMA, DNAJC22, EGR2, TMEM255B, OCLN, COL6A1, CMYA5, PHLDB2, TNFSF10, INHBA, NPNT, LPCAT2, LYVE1, NOTCH3, LPAR6,
EYA4, RNF207, CYP4F2, UBD, PCDHB9, NOS3, SLC22A6, SPHK1, HSD3B7, REXO1, SPSB4, RGS19, G0S2, DLGAP1-AS4, CXCR4, NUDT22, ADGRL4, CFAP74, SLC27A1, APOC1, NOTCH4, CLC, ZC3H7B, VIT, ABCG2,
PSMB7, CRYAB, KAZALD1, HRK, HSPA8, FOXC1, SIK1, RGS1, CNNM2, VCAM1, CCL4, CIMIP1, MICB, ACBD7, HES4, NPAS1, DLX3, NTN4, SV2C, POM121L8P, SERPINA10, COL6A3, WNT7A, NDRG3, GPSM3,
ANKRD33B, FOSL2, METTL21A, VAV3, GLS, ASAP2, SKIL, LLGL1, ZSCAN2, CD3E, LGALS9C, EBF1
